# GSE156454 0 V 1 TAMOXIFEN HUMAN

Organism: Homo sapiens
Source: Enrichr library RummaGEO DrugPerturbations 2025
Set type: genes differentially expressed after treatment with a drug or compound
Resource: https://rummageo.com/

Up-regulated or higher (1352):
CDPF1, LONP2, SSTR2, CRYBG2, FKBP4, C1S, THAP2, MLEC, PCK2, MEX3A, PPP2R2C, ZPR1, PAQR5, LETMD1, PDZK1, MARS1, LVRN, DNAJB11, DUSP16, CD99L2, CALR, SMOX, KLF13, PADI3, NT5C2,
MGP, FHDC1, COL5A1, SLC30A3, FRMD4A, RBPMS2, C12orf60, IFIT3, TRPV3, DUSP4, USP9X, RAPGEFL1, EFNA2, ECE1, NKAIN1, TGM2, RASA4, AVL9, PPM1K, MAP1LC3B2, PHF21B, SIRAL1, PDXDC1, ABI2, SLC6A8,
SH3BP5, NAV1, GDF11, PEX11A, RND2, SPINK4, WWC1, ADAMTSL5, RASA4B, SLC7A11, CYP1A1, LTAP1, LAD1, HAP1, SYNPO2L, OSMR, FAM220A, PTPRH, VASH1, CPE, PRPSAP2, DDIT3, CCND1, EGR3, UQCRC2,
UBE2G2, ETV4, PTP4A1, RASSF3, SH3BP4, MYO10, SPATA6, RBM20, FLNB, GSTO2, IP6K3, KLF4, ADA, CHST3, HDAC11, UVRAG, CENPH, COL13A1, ACTG1, SHC1, SFXN3, AMBP, RGS16, PDE4A, RAD23B,
ZNF571, MRPL58, CHD7, PRXL2A, SPAG4, CHST8, TIMP2, YKT6, LRRC73, FNDC3B, PXT1, NXN, NAA20, LARGE1, ZNF382, HERC5, BTG3, EHD2, UGT1A1, ST6GALNAC4, CIPC, ZCCHC24, PELI1, SND1, RAB30,
ARL3, GM2A, CPT1A, C1QTNF6, EDEM2, CRABP2, UBASH3A, PRSS23, EPHB6, OVOL2, BHLHE40, HOXA13, CORO1C, AHCYL1, SFRP4, BTN1A1, SH3PXD2B, PYROXD2, TFAP2E, PSMB6, NQO1, SLPI, PLA2G12A, PHOSPHO1, TMED4,
SNX27, BID, CHEK2, TSPAN17, GLYAT, JARID2, CCDC74B, OTOF, ACOX2, TMEM40, ST3GAL1, SLC25A43, KCTD6, CLMP, NOMO3, SLC4A3, RAB37, ULBP1, MYB, FUT1, PITPNA, TUBB2A, RNF8, C2CD3, NT5DC3,
SLC6A4, SPRY1, MICOS10-NBL1, JPT1, CA12, KIF3C, JUN, SLC25A33, PPP1R15B, L1CAM, BOLA2B, PADI1, RAB3A, RBM47, BOLA2-SMG1P6, PSAT1, TMPRSS13, MSMO1, ALDH1L2, GABARAPL1, PDIA3, TNS4, SUDS3, TMPRSS2, KIAA1191,
SERINC5, PDE9A, SPEG, IGFBP4, KCMF1, CAPN5, PADI2, PPARA, C16orf96, ZNF143, CRH, SLC48A1, ATOSB, QSOX1, IDH1, ZNF488, FKBP11, CSNK2A2, ARHGAP22, CNKSR3, SLC45A4, DCAF8L1, RPL36, DCAF7, AURKA,
MYEOV, PROCR, AMIGO2, FSCN1, NECTIN4, PGM2L1, BCL11B, HAUS1, TENM4, SIN3B, RABEP1, TMCC1, TFF3, IFIT2, FARP1, KDELR2, SLC1A4, S1PR5, SPTSSB, SDK2, TPST2, ACP7, FAM171A1, NAT8, SNX30,
HOMER2, GPSM1, SIGLEC15, VAT1, GARS1, TNFSF8, SMAD3, ARAP3, NAA10, ELP2, NPAS2, CCNJL, CCT4, BEGAIN, SGPP1, MYH14, DNHD1, SIPA1L2, FRG2C, IRS1, CRABP1, ADORA2B, SIAH2, IMMT, THBS1,
KIF21B, PCDHA13, RTP3, ARIH2, GLS2, ONECUT1, PDHB, GNG7, CCM2L, LRRC32, DEPDC4, AAK1, SPATS2L, NKD1, SDC3, NOL4L, ZNF251, TRAF3, KLHDC10, ISY1-RAB43, MVD, CLPSL2, BGN, IGSF1, PPIL6,
PGPEP1, R3HDM1, ADARB1, FGB, SEC31B, HRK, SARS1, SLC38A1, BST2, IARS1, HSH2D, RCOR1, PDP2, PCDHB6, FTH1, PGK1, RILPL2, SACK1A, ARHGEF40, RHOBTB1, MTHFD2, DLG5, TXNDC5, IRF9, CA9,
SDC2, RHOV, FOXC1, GNL1, NAT16, CPOX, PRAG1, ILRUN, LRG1, VMP1, LRCH1, RAB31, PSMD2, PLIN4, TEX14, GLYATL2, YY1, MYO7B, VOPP1, LEMD1, GPR135, TMEM229B, ZNF217, CHKA, PLEKHG6,
KCNK6, VASH2, MAPKAPK2, PLCD3, RGS14, NOG, SLC31A1, ARFGEF3, IRF2BP2, CSNK1E, CDYL, COPG1, PDK4, RGMA, KPNA6, C1QBP, WFDC2, KCNV1, FBXO33, EXT2, ARFGAP3, B3GALT5, MAP2K4, HSPE1-MOB4, ADSS1,
RBM24, PNMA8A, PTH1R, PLXND1, MIURF, MAMSTR, XPO6, DESI2, CNOT11, UNC13A, INSIG1, PKP1, MPP2, IFNB1, CLCN4, RIMS3, XPO7, MYRF, FOSL2, TMEM63C, IFIT1, MRPS27, KDM5B, ANKRD27, ITGA2,
NEIL2, FECH, HIBADH, CCDC28B, TMED7-TICAM2, TMEM169, NSUN7, AGO2, PANX2, UQCC6, PDPK1, REEP3, DDX55, CDK6, MAPK8IP2, PIAS2, ACOX3, RPS6KA3, BAIAP3, CHCHD1, COL6A3, GXYLT2, SPATA46, COX10, KDM7A,
IRGQ, ERRFI1, UNC5B, DNAJB4, CDR2, BLTP3A, MXRA7, EFEMP2, MAPK8IP1, STX6, CAMK2B, SEMA7A, BCL2L13, TUBB2B, ITM2C, SFXN1, TMPRSS3, ABCC1, RIPK2, QSOX2, NDUFAF7, NMUR2, LPP, SHC4, FKBP9,
BTN2A2, SH3PXD2A, P2RX4, HMGCLL1, CEP170, MOB3C, RILPL1, CEBPG, FAM8A1, CMC2, RAB11FIP5, LLGL1, GSTA4, UGDH, SAMD4A, P4HA1, UBL4A, MAPK11, JPH2, CDKN2D, MOCS2, APOE, AKIRIN1, CDK5R2, OLFM1,
HLA-B, LMO4, XPR1, NOD2, S100A9, HYOU1, JAG1, JCAD, DMKN, TUBA1A, CBR3, STK24, LCN2, CD68, OCRL, ETHE1, FMNL2, PAPSS2, GOLT1A, SYT15B, ATP5F1A, RAB7B, C5AR2, CHAC1, GSR,
EIF4A1, PDLIM3, SPMAP2, GNAZ, LOC102724560, GLRX, KCNF1, MLF1, SLC6A12, PGBD5, OAZ2, ZNF274, DYRK3, TBKBP1, FAM216A, GPR155, HABP4, SALL1, RELT, N4BP3, EVA1C, PHF21A, ATP2B4, ZNF226, SLC6A6,
MAPK6, GALE, EEIG2, PRR14L, INSR, MFHAS1, MGAT5, SALL2, CYP1B1, ERN1, DEF6, ORAI2, CCN5, ARMCX3, SH2D1B, RNFT1, C1orf226, RHOU, THEMIS2, SPTBN4, TXNRD1, TPD52L1, MBD5, CDC42SE1, RHOD,
S100A8, NECAB1, AKR1C1, LONP1, GSK3B, RASGEF1A, PDZD4, WWP1, ABAT, SLC43A1, GNAO1, SMARCD3, SHFL, SPRED2, AFF1, TDRKH, DOK7, RNF122, SETD3, SLC25A20, LGALS1, SLC25A42, SMIM1, CLCF1, KLHL36,
AKAP8L, AEN, RNF41, STC2, GDPD1, ZSWIM6, NTRK2, NEURL1, PGGHG, PABPC1L, CYP4F3, SULT1A1, CEP295NL, ZNF717, GDI1, SFXN5, ZNF516, ANGPTL4, DFFA, GPRIN1, MUSK, CPEB2, GPC2, SPSB1, KIF3B,
GUCD1, TRIB3, COL1A1, IL17RD, PTGES, ECI2, HMOX1, ZYX, ONECUT2, JAKMIP1, SPTSSA, SYNPO, LFNG, DSCAM, SNX24, GYG2, TRAPPC9, PRKCA, MAP1B, APP, TOB1, LSM12, RHOQ, FUT3, BACE2,
SUGP2, CELF3, TNNI2, ATP11A, UBE2L6, SDHB, HEATR4, ATP5MC1, CAPN2, PHGDH, ARSJ, C12orf75, GPC6, LRRC10B, PRRC1, OTUB2, RNF7, GLTP, NDUFAF2, FGFRL1, EPHA2, ZBED4, TBC1D1, C11orf24, COPS9,
LHFPL2, GART, CHST11, CYP51A1, GET1-SH3BGR, MRPL21, ELOVL5, MCF2L, HLA-E, CAMSAP1, SLC9A7, ST3GAL5, HERC6, TFEB, CELF1, MAPT, ETV5, CXCL8, GNPDA1, S100A7A, GLUL, KIF12, PHLDA1, MTDH, GLRX3,
GRAMD4, STAC2, SHMT2, TUBB3, PPARGC1B, KCNQ5, CYP2S1, ALAS1, SEMA4F, AP3S2, B4GALT1, ACADVL, HSPB8, CPT1C, ZNF699, ZFC3H1, GIPR, NRCAM, SDHA, FAT4, TMED10, PSMB3, RORC, S100A7, BCL2,
LMCD1, RSPH3, AARS1, REC8, TBC1D16, FSTL3, ALDOC, CDC14A, GPT2, PPM1M, PPP2R5A, KDM1B, LRP8, RAP1GAP, NFS1, SLC7A4, PCCB, EPB41L4B, ITPKA, ITSN1, B3GAT1, SLC25A17, SLC16A4, PDSS1, VLDLR,
NQO2, ATRNL1, DGKD, GPRIN2, PCDHB11, TMTC2, SLC2A14, HTATIP2, HOMER3, FGG, BRI3BP, FYTTD1, NAB2, ZMYND10, MTHFD1L, ENPP1, RNF112, KCNJ4, SERPINB9, PFKM, B3GNT2, SLC50A1, CHRM4, RTN4, HELZ2,
HPGD, SFTPA2, DOCK6, SHANK1, VEGFA, GPR20, ADAR, SLC33A1, MICAL2, ATXN1, FRMD6, IFI6, CTTN, SERPINA3, ALDH3B1, SPMIP11, MAPK9, GPX3, TRIM55, KIF1A, C6orf141, TRIM16, BTG2, ZNF227, MSLN,
SLC22A31, RNF213, RPS25, PYGL, S1PR2, ASCL1, CTSD, ATP5F1B, CNOT1, LETM1, TPSAB1, LONRF2, AZIN2, TMT1B, IGF2BP2, TFF1, CREB3L2, ASS1, LMBR1L, EIF2S2, RET, GLO1, CYTH3, TANC2, MSI2,
MAD2L2, AHR, ADM2, CHI3L2, KCNG1, LRRN2, SH2D5, DHRS2, PRAME, CGNL1, BLACAT1, COL16A1, WASF3, ZCCHC2, AMN1, STRBP, HOOK2, MAT1A, FNDC11, RCOR2, GOLGA8B, ASMTL, BMERB1, SNRPA1, BAG2,
ATF3, GGA2, JAKMIP3, LAMTOR4, GREB1, DR1, CHCHD10, SAXO4, RPL6, PDHA1, APOA1, SEC24D, CREB3L1, SCN1B, BLVRB, BLK, CATSPERQ, LRRC59, ABHD6, PIP5KL1, TIAM1, CLK3, MED13L, MPPED2, HIP1,
FOS, RAB29, KIF1B, ATF4, BCL2L11, SLC29A4, DUSP3, TGFA, HSPA12A, NIBAN1, DUSP10, WIPI1, IFITM10, TIPE1, MAFG, ELOVL2, CAMKV, SMIM38, PPP2R2D, MARK3, HDLBP, EEPD1, PLAUR, CRMP1, RRAGD,
AREG, BMP7, CCR1, FGF21, DTNA, GSDMB, AKR1C3, EPN2, ATP1A3, C5AR1, MCAM, TJP3, SVIL, CD276, CCNYL1, CARS1, PTAFR, BNIP3, SLC39A6, TINCR, ACR, INHBE, NGFR, SCN2B, DPCD,
BBS4, ENDOD1, PDIA4, STXBP1, ATP5PO, NUPR1, PDK3, MRC2, SEMA6B, PRKCE, HLA-C, TRMT44, MT1F, TMEM120B, SRXN1, STMN3, ADORA2A, RNF125, COA6, PCNX1, SEPTIN5, MMP2, RNF157, CHD6, NES,
COL27A1, LACTB, PWP2, DOP1B, FAM162A, ICAM5, PGM1, GMNN, NOMO1, UGT2B7, PPP1R26, PCDHB16, SGMS2, GBP2, ZP3, SIPA1, TSPAN14, RCAN2, SLC7A5, SLC39A7, KRT77, PLEKHA4, PTGR1, ATP5MK, MAGEA1,
SDHAF4, PLA2G15, TUBB4A, AP2A2, BUD31, PLAC1, CBR1, SLX1A, DCUN1D5, VSIG10L, SPATA13, CLSTN3, ISG20, PXK, GPAT4, KDM1A, SH2B2, GPC4, PGR, EPHB2, BBS2, PLCD1, SAMD8, TALDO1, PLEKHO1,
KIF13B, TENT5C, PFKFB3, MLXIPL, TECPR1, CUEDC1, STK32C, TRIP10, MLPH, JAK3, CNDP2, ITGA5, CHAMP1, SLC45A3, GLT8D1, PFKFB4, GAB2, SERPINA1, SLC3A2, APOA5, AMFR, MRPS5, FBXO16, STX3, LAMC1,
ZHX3, DENND5B, PREB, DUSP13A, CDK8, MRPS15, ADCY9, MEIS3, HAX1, DUSP5, MYZAP, SBK1, TEX19, EOLA1, OR9Q2, RPN1, BASP1, EPDR1, SUSD3, ARHGAP44, ETS2, UNC5A, GSN, PDE10A, GRPEL2,
CYP4F11, COTL1, CHSY1, FSD1, GULP1, BAIAP2L1, STEAP3, ZNF606, TOP1MT, DENND5A, ASNS, TIMP1, KDELR3, CLSTN1, ZNF367, XBP1, CSRNP2, CCDC187, CXADR, GSG1L, SEC14L1, GPR153, SEPTIN6, ZNF121, GDF15,
IDS, ARID3A, ACACB, USP32, CDC42BPB, SLC41A1, FAM131A, ACO1, NEK6, SPRED1, COL6A1, ACSL1, RRP1B, TACC2, SLC37A1, CPXM1, SMTNL2, LCMT1, TRIM14, PHLDB2, MAP2K1, CCDC71L, DGAT2, QARS1, PDCD4,
GDPD5, IL27RA, MICALL2, KYAT1, DNALI1, MKNK2, SCARA3, DCLK1, LGSN, RERG, INTS8, RALGAPA2, EFNB3, LOXL2, BMP6, DYRK2, TLCD2, FCMR, SH3KBP1, SEMA4G, STON1, RASL10B, RAB6B, SPICE1, ANKMY2,
TES, IL24, PFKFB2, C1D, SWI5, PSTPIP2, NUAK2, YARS1, TPM1, UNC5CL, APBB2, NFIL3, ING1, SOX4, RPN2, DIRAS1, RNF24, ZNG1E, ANO1, CKAP4, KLHL24, GCC1, SLC7A2, BLMH, NOS1AP,
KIAA0513, PPM1E, KCNK15, CNNM2, CA8, PKIB, ASIC1, ATG101, SLC9D1, ARG2, RAB11FIP4, OLFML3, USP2, CACNA1H, JMJD6, PELO, OSGIN1, ACSS2, ZBTB46, GCLM, TNS1, ARHGEF2, PPFIA4, ENTPD8, MORN4,
IER3, TSLP, ZC3H6, GJB2, P2RX5, CCT7, EPHA1, CRKL, UGT1A6, IL4R, ZNF331, HHIPL1, UNC13D, SNTB1, ARPIN-AP3S2, B4GALNT1, NKD2, MICA, P4HA2, SYNPO2, RGS10, DAPK2, CEMIP2, CELSR1, CIB3,
TPM4, RPL38, GALNT2, PCGF3, PIM2, EXOC3L4, KLF5, PGF, FAM227A, GABBR1, CHORDC1, RFLNB, MPPED1, CORO2A, S100A14, GATA4, SEMA3B, EML2, CELSR2, NRP1, KCNH3, COL14A1, MED12L, PHF7, KARS1,
TIGD1, CAMKK1, CALML4, CTDSPL, PLEKHB2, FZD7, STAU1, COX6C, B4GALT5, RCC2, KSR1, TKT, RIMKLA, GRIK3, MRPL30, FBXW11, CLEC3A, ZNF329, SYTL5, SLC7A1, LOC102724428, UBE2H, EOLA2, WDR27, GLI1,
KCNK1, IL20, THSD4, SPATS2, CLIP2, CHGA, KCTD17, KIAA1958, DDIT4, RAI1, PPM1J, MARK1, CNTNAP3, PLCXD3, TSKU, ST8SIA6, CDON, RAPH1, TTC39B, ALS2CL, TSPAN5, GTF2E2, PNPLA3, PCED1B, MOGAT3,
RNF114, CXXC5, CTSB, ACER3, ZNF140, IL6R, MMP17, GPR107, RIMS4, STIP1, PIR, CYB5A, CD22, BAZ2A, STN1, PDZD7, GADD45A, SAT2, PLIN5, IL1RN, KNDC1, SCNN1A, OSBPL6, ZSCAN2, TMPRSS4,
TMEM120A, ENO2, SGTB, NOVA2, DEPTOR, SEL1L3, TUBA4A, SEPTIN3, TGFBR2, ADORA1, VDAC2, MXI1, APMAP, BDKRB2, PIP4K2C, RGS22, RNF145, ABCC3, MORF4L2, HSPA5, ODAD3, ABCG2, FBXO44, GPRC5C, EHBP1L1,
WDR26, TTC17, REEP2, CMTM8, GPR137B, RIMBP2, NUP93, ARHGEF25, RUNX2, WARS1, PISD, SEPTIN9, ZBTB7C, CBL, GKN1, FPGT-TNNI3K, NOCT, UBE2R2, MT2A, C5orf22, ADRA2A, RPL17-C18orf32, PPM1G, ARL4C, LMX1B,
SLC39A14, SECTM1, CCNI, IGF2, GFOD1, RFX3, ABCB6, IL32, TMEM38B, AKR1C2, ELL3, CCNA1, CARMIL3, PMAIP1, ENTHD1, MIS18A, WDFY4, TBL1X, AMZ1, ARHGAP30, BUD23, PFKP, LZTS3, RDH11, NIPSNAP1,
COL6A2, RSAD1

Down-regulated or lower (887):
CHAMP1, ITFG2, NAALADL2, PCOLCE2, DLK1, DCAF8, SPOP, TMEM9B, CRISPLD1, CACNA1D, SIDT1, ABCG1, LRRN1, SLC38A3, PPP4R1, ID2, CNPY3, PON1, DDC, BOC, DDX42, TP53I3, FAT1, NEDD9, REEP5,
COL4A4, NDP, MBTPS1, DLX1, ZBTB2, PGBD2, RBM8A, STON2, PPP1R8, EIF2AK1, AADAT, FZD6, AP1S2, SLC36A4, ST20-MTHFS, UNC13B, ANXA5, NANOS1, SPC25, TET3, ALDH4A1, ZNF480, MAST4, NUB1, ARID2,
RBM22, ACP6, NNT, GABRA3, NCAPH, CDK19, XYLB, THNSL2, CYB5D1, TRAF1, GALNT12, FAIM, ZNF704, ZFTA, ASF1B, DDX19B, MAT2A, PLXNA4, TAS1R3, SMIM10L1, PAIP2B, SEMA3A, LRP12, NEIL1, TMC5,
ERBB4, KANSL3, CCDC149, MARCKS, TMEM14A, SH3BGRL, CREG1, GLP1R, SMAD6, PARD3B, SLITRK4, ZDHHC16, TXNDC15, FAM185A, H2BC5, UNC5C, SHISA2, CACNA2D1, THBD, FAM217B, AP4B1, BRPF3, H3-7, FERMT1, ERMAP,
C14orf132, IGSF3, ADGRL2, ESAM, MCCC2, EPB41L4A, AMTN, GPATCH1, EIF4EBP2, ST18, VPS52, PPP3CA, GRIK1, LANCL2, SKIDA1, CHD3, CDH10, COL4A3, KCNK5, DPYSL2, CFAP161, CMTR1, KCTD18, IL1R1, ZNF114,
DOCK11, NAAA, ACTL7A, EPS8L3, MAX, CERK, CD47, ERBB3, ALDH7A1, ZMYND8, ZNF691, ANKRD13A, SLC38A1, ENOSF1, MCCC1, ELF2, CFAP44, FAM161B, ANGPT1, GRIK4, TRAM2, MAGEB17, RCBTB2, MINDY4, MCM7,
FAM107B, CCDC177, ATXN7L3B, ALAD, SUSD6, ALG9, CAMK2N1, PRKD1, EFEMP1, GINS2, BCAS3, LDLRAD4, ENC1, H2AZ2, WWTR1, TTC12, BEX3, SFPQ, SH2D4A, TYMS, TRIM24, HNRNPM, CSRP1, EFNA1, S100A13,
MLKL, SRGAP2, PCDH10, CYP26A1, GALNT10, THNSL1, PWWP3B, KCNJ8, PHF11, TRERF1, S100A10, RAB27B, PLEKHS1, VTCN1, CASP14, OR11A1, MALRD1, TTC9, RBM4B, FAM13B, RAD51, POLR1A, ELAC1, SIRT5, ARMC9,
DMTN, CSAD, MAP3K20, FOXP2, POLE3, DCLRE1B, CYP20A1, NVL, SMC1A, SLC22A23, ZNF66, PCBD2, MCM5, UHRF1, DNMT3B, ANXA9, TMBIM4, CSTF2T, FAM20C, USP51, SEPTIN11, FBXO4, GPRC5A, NLRP9, TACSTD2,
H2BC18, XPA, RNF43, POLR3H, PRRT1B, H1-0, ADAMTS19, THEM4, CTRB1, HS6ST3, DHDDS, CCL2, PBLD, CYP4B1, FOXI1, LIMA1, EPS8, GBE1, CDKN2B, SGF29, ZMAT1, CHODL, C12orf43, LMNB1, PEA15,
ANKRD34A, GTF2IRD2B, PLCH1, ARHGAP1, MANSC1, RAN, ESR1, NBPF11, ZWINT, SSPN, KITLG, ZNF350, SSBP2, SHISA9, UTRN, RPRD2, SUMO2, FRAT2, SQOR, TBC1D2B, ADAMTS9, ZNF454, ZIC3, ZSCAN20, MAGI3,
CGN, NMI, KANSL1, PPHLN1, INO80, UBE2Q2, MYRFL, SOWAHB, MAML2, RBM23, KCNK2, RUSC2, HSD17B11, NEDD4L, EXPH5, SAMD11, PCDHGA10, GRHL2, DNAJC1, CNPY4, ELF3, TGFB2, SYK, ZNF789, MPP2,
ZIC4, BFSP1, CNNM1, CKMT1A, CABLES1, DGCR6L, C9orf152, EFNB2, ADIRF, NFIX, GTF3C6, SRSF7, E2F7, KAT6B, NOSTRIN, CDCA7, ABLIM3, ING3, FAM110B, SLIT3, KIF13A, ACKR3, PDPR, ULBP3, LIN7A,
FBP1, C1orf53, ID3, PRAMEF1, RASGRF1, DPH1, IQGAP3, DDAH1, EPC2, PIGU, PRKAA2, DRD2, B3GLCT, GIPC2, NUDT9, CHN1, RDH16, COL9A2, BCAS1, CREB3L4, PRC1, MB21D2, COMMD7, CITED2, OXCT1,
FBXW8, USP18, MAB21L3, GBA1, PPT1, ARSD, IQCM, ANKMY1, PARP9, ATXN10, UMPS, PPP1R9A, LIMK2, PSD4, ZNF485, KAT14, CNKSR3, LEPROT, AOPEP, SRSF3, SLC24A3, BRCA2, ERAP1, KCTD8, TCAF2,
MTMR1, LRRC37A3, SLC9A8, NRK, TACR1, HCRTR1, COL8A2, AFAP1L2, ELP6, KRIT1, MAP3K5, COL12A1, NEK8, IKBKB, NIPAL3, GATAD2B, CTCF, SOWAHA, GPRASP2, TYRO3, PPP1R3A, TENM3, FTCDNL1, ZNF619, CCDC6,
HIVEP3, PARVA, CNNM3, RNF144B, RPRD1B, RETREG1, ALDH3B2, RBM3, DOCK5, FBXO25, RMI2, MYRIP, UBE2D4, PIK3R3, PRKCD, WWC3, SHROOM3, RXYLT1, GTF2I, ZBTB40, ZNF19, UBE2E3, DAND5, RGN, ADGRV1,
WNT8B, CDK2AP1, ATF7, ANO2, CYP3A5, MBNL3, SYNE2, CTSO, PSMC3IP, C5, RTL1, WASHC2A, BPHL, ANKEF1, DDB2, EDN1, HGSNAT, DRAM1, ARL2BP, ING4, TXNL4B, GRAPL, EP300, SLC12A3, SELENBP1,
MDP1, CCSER1, FREM2, TRA2A, POLE, DIS3L, SPANXA2, ERVMER34-1, FBXL17, MCM3, ABCC5, ZIC5, ARHGEF11, TFDP1, HAAO, LRIG3, TRPC4AP, ZNF326, TSC22D3, CRYBG3, TXNIP, PABIR1, PRR15L, KAT5, RYR3,
DHFR, PATE3, FYB2, INPP4B, SEMA3C, SAYSD1, ZNF641, CPPED1, GDPD3, GSAP, MSANTD2, KIAA1217, CREBBP, POGLUT1, PRELID2, TMEM185B, BICRAL, ZNF425, DPY19L1, PLCB4, FEN1, LAMB1, GUCY1A1, FNDC8, GPR158,
PDE4B, ACBD7, ZNF462, POLR3B, PBX1, PLK2, TMEM150C, NFATC2, UBP1, NELFCD, PGM5, NHEJ1, EHD3, TAL2, HSD17B6, SERPINB6, ZNF557, USP53, YOD1, EZH1, H2BC4, COMMD9, PDILT, TIMCC, NCOA5,
THRAP3, EPC1, SPSB3, CCDC92, F8, VAPB, WDR45, PDZD2, MCM9, SRGAP2B, HNRNPF, RAB40B, BCAR3, SOCS2, ARHGEF37, CYB5R1, CD55, GRPR, RPAP2, DDX23, RAB15, H2BC21, DHRS12, XK, SACK1B,
SCIN, MB, KCNK12, CBX6, FAM13A, TRMT9B, ZNF827, PTPN22, PSCA, HINT1, SPINK5, LPIN1, FOXE3, AIF1L, ANKRD44, GPC5, TTC38, QRICH2, PLPP3, TCP11L1, EBLN1, CALCR, NME6, ZNF860, CYP2U1,
GOLIM4, WASF1, MXD1, ANKRD31, DIPK2A, LDOC1, ADAMTSL3, FUNDC2, CYSRT1, RAD51AP1, SLTM, ZNF362, MBLAC2, BACE1, HINT2, MARCHF8, LTBP1, TMEM254, HNRNPU, NFKB1, SCAF8, H4C15, GRAMD2B, TMEM43, NCOA1,
PLXDC2, SCYL3, RBM5, BRD8, PRMT6, LRCH3, FTO, ODAM, TEN1, POLR1B, KANK1, DDX20, ARHGAP21, CHST15, TRIM45, ACSS1, ZNF689, INKA2, DTX3L, ATP8A1, SMPD3, ACTRT3, ANXA4, SRI, PPCDC,
FZR1, OSBPL9, AREG, SLC6A14, PRIMPOL, TRMO, FOXM1, SKA3, YIPF1, SLC15A2, GLCCI1, TMSB15B, C19orf12, GSTM3, CC2D2A, SP140L, NFU1, VANGL1, H3C7, EPHA4, ZFX, EXOSC10, ASAP1, STMN1, KIFC3,
THRB, TEX261, TREX2, RBMS1, VSIG10, NSMAF, MSRB3, CNTNAP2, C11orf52, MFSD1, TUFT1, ZNF239, ALG1, SPIDR, H2AC20, HCAR1, FUS, CASQ1, BTN2A1, AMOT, PTPN18, SLC7A6, MEGF10, IRS2, AMOTL1,
CRYBG1, ARHGEF3, LOC102724023, CR2, TCEAL1, MRPL54, CYP2J2, ESCO2, PRIMA1, ARHGEF38, PRR22, DNAJB1, POGZ, SEPTIN8, DGCR8, ZCCHC12, SPATA9, SLIT2, COQ8A, PPFIBP2, PMVK, SLC66A3, INHBB, PLEKHA7, TCTA,
BCL11B, GORAB, TUSC1, NOP56, ADI1, CD274, ZNF587B, PRKAB1, BMF, MARVELD1, ZFHX3, CCDC50, TACC1, ENSA, PSPC1, GPNMB, NEB, CYB5D2, PHACTR2, PCDHGC3, BRIP1, GINS3, ABCD1, CLMN, KCNS3,
ARL4A, AVEN, PLGRKT, SF3A1, PIGM, TNS2, NEK5, RABIF, NAGK, METAP2, PXMP4, TRDMT1, TCF7L2, EWSR1, GSTZ1, TIRAP, RIPK1, COMMD3, VIPAS39, GUCY1A2, TNS3, WEE1, AP4S1, GHR, TOE1,
RBL2, ENY2, BCAT1, NETO2, BLNK, JPT2, SPOUT1, GASK1A, PIGB, SULF1, EFHD1, SMARCA2, TRIM66, S100A1, NREP, SH3TC2, DNASE2B, PPIH, ZNF879, ZCCHC8, CRIM1, VPS13B, TULP1, PCBP2, CUX1,
CHRAC1, BCL6, FERRY3, IL17D, TEAD1, PAX1, ITGA6, SUMF1, ARHGAP18, LGALS12, PCNT, HMCN1, PPIA, DRC8, RAD52, BATF, RNF185, SLC25A4, NCOA2, NBPF12, SLC20A2, RIN2, BRINP3, PEX11B, MAP3K3,
ID1, PRDM11, SYNJ2, SPNS1, GINS1, CDH18, SERPINB1, PDZRN3, TSPEAR, INCA1, DNAH5, SEMA4A, HMGN2, ZNF782, FAM111A, DLX3, NCAM2, RCC1, SLC25A13, TMEM230, MDC1, SRGAP1, HOXA5, PALMD, RPS6KA5,
VGLL1, PLBD1, PATJ, ULK2, CLN6, AKAP6, NFIA, ATP9A, RFPL3, MYO1B, GSTM4, NBPF4, TCTN1, AMACR, ANTXR1, GPER1, MMP16, SRSF6, KAT2B, PRTFDC1, ZNF207, ATF5, STARD13, STIM2, FAM120C,
DEGS1, SMPDL3A, NAT10, SMYD2, KRT86, ALDH6A1, IGFBP5, TSC22D1, CPSF7, SUPT6H, SRSF8, GLE1, DCTN4, HECTD2, PTPN14, KCTD3, PIP5K1B, ZMYND11, METAP1D, REEP1, ATP7B, PARP3, TMEM164, PLEKHF1, STS,
H2AC6, DNAJC9, DCAF17, CYP2C18, DRD1, TM4SF1, ATXN7L1, NDST1, CTNND1, HILPDA, FAM180A, POLR3C

Study: GSE156454
